# CPC008 A375 6H-ncgc00181799-01-10.0

Organism: Homo sapiens
Source: Enrichr library LINCS L1000 Chem Pert
Set type: genes differentially expressed after treatment with a drug or compound
Resource: https://clue.io/

Up-regulated or higher (27):
ANGPT2, ARPC2, ATXN7L1, BAHCC1, CGGBP1, CHN2, CPNE6, CTDSPL, CTSB, DDR2, DNAH3, DNPH1, DPY19L2P2, EPS8, FZD1, ITGB3, KAT7, KHDRBS3, KNOP1, NOL3, NPBWR2, PMPCA, PRY, RASGRF1, RTL8C,
SNHG20, TPI1

Down-regulated or lower (14):
ARHGEF6 KDM4A ABHD6 AKT1 ARMH3 CDKN2D NR3C1 COCH RMC1 ALPG CIB2 EI24 FGA AURKA
